Organism: Homo sapiens
Source: Enrichr library LINCS L1000 Chem Pert
Set type: genes differentially expressed after treatment with a drug or compound
Resource: https://clue.io/

Up-regulated or higher (43):
ADH5, ADRB3, APOC4, APOE, ARHGAP28, ASGR2, ATP2B4, ATP6V0E1, BASP1, BATF, BRCA2, CA12, CACYBP, CASP1, CBFA2T2, CCHCR1, CD24, CDC14B, CDK2, CFAP45, CHMP2B, CHRDL1, CHRND, CHRNG, CIZ1,
CLCN7, CLTA, COL1A1, CORO1A, CRISP1, DLGAP1, DNAJC9, DSG2, EP400, GMNN, GNB5, LAMA2, MSH6, NAXD, NOTCH1, PDE4DIP, SPP1, TCOF1

Down-regulated or lower (21):
- ABAT (4-aminobutyrate aminotransferase)
- ABCA1 (ATP binding cassette subfamily A member 1)
- AGER (advanced glycosylation end-product specific receptor)
- AKAP13 (A-kinase anchoring protein 13)
- ALMS1 (ALMS1 centrosome and basal body associated protein)
- ANGPT2 (angiopoietin 2)
- API5 (apoptosis inhibitor 5)
- ATXN7L1 (ataxin 7 like 1)
- BNC2 (basonuclin zinc finger protein 2)
- DOP1A (DOP1 leucine zipper like protein A)
- ERGIC3 (ERGIC and golgi 3)
- FOXN3 (forkhead box N3)
- GYG2 (glycogenin 2)
- ITGA8 (integrin subunit alpha 8)
- LDB3 (LIM domain binding 3)
- NPEPL1 (aminopeptidase like 1)
- PPP2R5D (protein phosphatase 2 regulatory subunit B'delta)
- PSMA7 (proteasome 20S subunit alpha 7)
- RAI14 (retinoic acid induced 14)
- SASH3 (SAM and SH3 domain containing 3)
- STK38 (serine/threonine kinase 38)

Gene list: CPC004 VCAP 6H-chlorpromazine-10.0
